TBC1D13
Homo sapiens, CM4AI KOLF21J CRISPRi Gene Perturbation Atlas, Harmonizome

Up-regulated genes (243):
RASGRP1 GP1BB CTSS CD68 GPR62 SVBP STARD6 FOXA1 SIGLEC5 UQCRC1 HEPACAM NDP FAM177B TEX19 ABCA8 RCAN1 TRPC7 FGL2 ACKR5 HBB LGALS4 COQ6 DISP2 MAPKAPK5 CYP2W1
SMIM41 EXOC3L1 ANXA13 BCL2L15 TCN1 SPMIP11 ASPDH TNFSF12 CCDC17 MVB12A GPR61 ZFAND2B NR2F1 POTEI FIG4 TMEM139 SPATA31G1 GJD4 CYP2E1 KNG1 CLEC5A FNDC1 HTR6 SPATA46 CD80
PADI6 SSTR2 ADAD2 KLLN CATSPERT SIX3 GEMIN6 PSMA3 ASTL GALNT15 BAIAP2L2 MBOAT7 AHSA1 LYSMD4 TAS2R46 POF1B OR4E1 NPM3 KRT15 TRAF3IP3 NBPF20 MUC13 OXGR1 TLR7 IGIP
IQCF2 DNASE1L2 PLAAT4 MAEL CAPG XPR1 DMBX1 RAB6C NXPH3 PLCD4 C1orf146 LMOD3 CMAS NHERF4 OR1R1 KRT13 ITGAL LY6K OR51A7 KLHL6 SOWAHB GRXCR2 GSTT2 REELD1 CACNA2D1
GAL STARD3NL MED19 RNF17 SMIM9 OTOP2 SOSTDC1 SLC39A4 MYH4 POTEE SDR9C7 PPP5C SLC26A1 CFAP107 GPR37L1 SERPINF1 ITGAD AJUBA AVP IFITM10 PCDHGB1 PLPP4 IL21R SYCP1 LRRC10B
OCIAD2 NMT2 SLBP TBXT GPR85 WFDC1 MRPS10 RPS7 DUOXA1 IQCF1 TMEM275 THYN1 C2orf72 EMC10 NANOS2 RFC3 SLC26A9 RTL1 ERN2 KLF14 ZNF678 DHX9 TPRX1 TMIGD2 ADGRD1
CAAP1 HHATL CRYGB CHRDL2 FSCN2 RSPH10B2 ASGR2 MS4A7 TUBB H3-5 GUCA1C PROKR1 MS4A4A ABCG5 RPL9 RNF133 SLC44A1 TGM4 CRIP2 GREM1 GATA1 TEX48 IRAG2 DYNAP DAPL1
GPR37 EPCIP PBX4 OR6B1 FATE1 COX7B2 SOBP UROC1 QRFP PGBDF PPP1R3A HYCC1 SLC22A25 PITX2 CALCR CPT1C DEFA5 TRIM15 TRPM1 GRIK5 KCNK4 PXT1 SCN10A FAT2 GFI1B
ASB9 SPEF1 PCK1 NR4A3 GATA3 TMEM270 PHAX IL23R ZNF556 SRD5A2 AOX1 ADAT3 BMP3 TRIM74 MAPK11 SPDEF CD70 C7orf33 CIBAR2 LRRD1 DTHD1 ERAP2 ARMH2 PERM1 SPMAP1
JPH2 HPR LONRF2 INPP5A OR52H1 TMEM259 CBLIF RXFP4 OC90 CYP17A1 TEX12 AGBL3 GGT6 ADGB GALNT10 FRK KLRF1 FOXC1
